CPC004 HCC515 24H-doxorubicin-10.0
Homo sapiens, Enrichr library LINCS L1000 Chem Pert

Set type: genes differentially expressed after treatment with a drug or compound
Resource: https://clue.io/

Up-regulated or higher (198):
ABCC6, ADRA1A, AFF1, AGER, AHCYL2, ALDH1L1, ANAPC5, APMAP, ARHGAP19, ASAP2, ATOSB, ATP6V0A1, ATXN2L, BBIP1, BCL7C, BRD3OS, C6orf62, CAND1, CAPN10, CAST, CCKAR, CCL17, CCND2, CD4, CD80,
CDC14B, CDC42BPA, CENPQ, CFLAR, COCH, COL4A3, COX7C, CPA1, CPA2, CPD, CRBN, CTSS, CTSZ, CYP2R1, DCAF11, DDAH1, DECR2, DEFB1, DICER1, DOCK6, DPT, DTL, DTNA, DTX2, DYNC1LI2,
ENPP1, ESR1, FAM234B, FBXO24, FBXO7, FERMT2, FOXM1, GNAI3, GPALPP1, GRK6, HAVCR1, HHLA1, HIC2, HLA-DRA, HNRNPA3, HSPA13, HSPA1L, HSPB6, HSPG2, HTR5A, HUNK, HUS1, IBTK, ICAM2, IDH3A,
IDH3G, IER3, IFNW1, IFT122, IGF2R, IGFALS, IL16, IL17RC, IL27RA, INF2, INPP5B, INTS9, IPO7, ITGA2B, ITPK1, ITPR1, IVD, KAZN, KBTBD11, KCNA3, KCNJ3, KCNK5, KDM4A, KIF15, KIF22,
KLHL20, KLK13, KNL1, KPNB1, KRT5, LETM1, LILRA2, LMO4, LOX, LOXL2, LRPAP1, MAB21L1, MACO1, MAP2K2, MARS1, MEIS3P1, MFNG, MIS18A, MPP3, MRPL24, MSX1, MT1G, MTMR7, MYCBP2, NBR1,
NCR3, NEU2, NOS2, NOX4, NPAS1, NPAS2, NPHS1, NPM1, NPR2, NPR3, NPY, NRG1, NRXN2, NSUN6, OSM, P2RY14, P2RY2, PATJ, PLCE1, PNP, PPAN, PPFIBP2, PPIA, PPP2R5D, PRDM5,
PRDM9, PRPF18, PRR14, PRR5, PTPRC, RB1, RBCK1, RBPMS, RGS9, RRAGA, RTN3, SASH3, SEC63, SHTN1, SIGLEC8, SNHG20, SOS2, SPICE1, ST3GAL6, STUM, SULT1E1, TAF1D, TALDO1, TANC2, TBC1D1,
TCF12, TCP10L3, TG, TIMP3, TM4SF1, TM9SF1, TPI1, ULK2, VIPAS39, WSB1, XK, ZNF365, ZNF783, ZNF787, ZNF79, ZNF93, ZNHIT1, ZNHIT2, ZNHIT3, ZNHIT6, ZNRF4, ZP2, ZRSR2

Down-regulated or lower (203):
METRN, CARD10, ABLIM1, CCR10, SLC25A14, CBR3, CSNK1G1, EED, SCP2, JADE2, ESS2, CADM4, ARHGAP25, CYBB, EIF2D, NALF2, DCPS, TCERG1, ESRP2, BAD, ASMT, SKIC2, RPL39L, GFI1B, GIP,
HROB, CASKIN2, BTC, CBFB, TP53BP1, CEP83, CASP1, CALB2, ANKRD36BP2, BABAM2, PRKACA, FOXA2, SOX11, HEG1, GAST, PHKB, JMJD6, C2CD2, DOC2B, EPRS1, EHMT1, AURKA, DNAI2, CACNB1, EGR1,
ANKRD55, ADAMTS2, CCDC40, EXOSC2, CYP27B1, ARHGEF40, CCT8, ABCF1, ATXN7L1, GARNL3, PSMD2, SGCB, BLOC1S1, FOXP3, HCN2, TBP, MNAT1, EPHB1, LSR, ADH7, BHLHE40, BCAT2, HAND2, SMNDC1, HESX1,
ILK, CARMIL1, AMPD3, FAM215A, CNOT4, GFER, CDC7, FLOT1, RPN1, HFE, CCDC33, FBXO11, C9, KIF14, AQP1, EGR4, COMT, CASP3, ADAM23, HGSNAT, HSD17B11, CPSF1, CTSF, AP1M2, KAT6A,
ARID5B, SMIM8, CFLAR, ADH5, ASB1, YJU2, CYRIA, FERMT2, DMXL2, ACACA, NENF, PSMC6, HADHB, HLTF, A1CF, ATP5MJ, AP3S2, RHOV, CD86, SDHB, DCP1A, GABRA4, BLNK, COX15, ASMTL-AS1,
BNIP3L, TIMP2, FGFR2, PSPH, AKR1C1, COBLL1, CENPC, CAPRIN1, DDX28, GLUD2, RITA1, CREBBP, CCL5, SPR, CYP3A5, TMCO1, CCHCR1, GGCX, EXOC3, ATP2B1, COL5A1, GJB1, QTMAN, BNC2, TNIP1,
ARL3, ATG3, CRK, CD59, DAXX, ESRRA, STAT5B, SH3BP5, IQGAP1, CRB1, ACO2, RTN2, FKBP8, ICAM1, DHRS2, LIPA, GATA3, SOX4, EML3, CDKL5, MELK, FAM163A, ATP6V1D, CAPNS1, EIF1AX,
ZMYM2, DKK3, ZNF175, CSNK1A1, CREB3L1, BEX4, EHD1, HOXA10, CEP85, KHDC4, DEPDC5, CALM1, DIAPH1, HEBP1, HOOK1, GNA12, EHBP1, ATP2C1, CEACAM8, FGF20, NELFB, CPNE1, CREBZF, CD6, NPEPL1,
ARHGAP44, LINC01558, ATG9A
